# Perturb_11930_KO_RUNX1_SRP199099

Organism: Homo sapiens
Source: Harmonizome dataset PerturbAtlas Signatures of Differentially Expressed Genes for Gene Perturbations
Set type: gene perturbation
Association: gene-gene perturbation associations by differential expression of gene A following perturbation of gene B
Measurement: gene expression by RNA-seq

KO perturbation targeting RUNX1 in lymphoblast(HL-60) cell line (Study accession: SRP199099) (PerturbAtlas)

Increased expression (100):
- VIM (vimentin)
- RHEX (regulator of hemoglobinization and erythroid cell expansion)
- KCNH2 (potassium voltage-gated channel subfamily H member 2)
- IKZF2 (IKAROS family zinc finger 2)
- GNG4 (G protein subunit gamma 4)
- TERT (telomerase reverse transcriptase)
- CD84 (CD84 molecule)
- RAB7B (RAB7B, member RAS oncogene family)
- COL4A2 (collagen type IV alpha 2 chain)
- AHNAK (AHNAK nucleoprotein)
- NOG (noggin)
- APLP2 (amyloid beta precursor like protein 2)
- ECE1 (endothelin converting enzyme 1)
- NRCAM (neuronal cell adhesion molecule)
- HS6ST1 (heparan sulfate 6-O-sulfotransferase 1)
- MYL1 (myosin light chain 1)
- TFRC (transferrin receptor)
- SNTB2 (syntrophin beta 2)
- MARCKSL1 (MARCKS like 1)
- FGFR1 (fibroblast growth factor receptor 1)
- GAL (galanin and GMAP prepropeptide)
- CORIN (corin, serine peptidase)
- ALS2 (alsin Rho guanine nucleotide exchange factor ALS2)
- IRF5 (interferon regulatory factor 5)
- NPTX1 (neuronal pentraxin 1)
- TUBB4B (tubulin beta 4B class IVb)
- ANXA8 (annexin A8)
- PRTN3 (proteinase 3)
- VCP (valosin containing protein)
- CALM3 (calmodulin 3)
- STMN3 (stathmin 3)
- OAF (out at first homolog)
- SMAD3 (SMAD family member 3)
- CA8 (carbonic anhydrase 8 (inactive))
- KITLG (KIT ligand)
- IGFBP4 (insulin like growth factor binding protein 4)
- ZEB2 (zinc finger E-box binding homeobox 2)
- EPHB2 (EPH receptor B2)
- PLCG1 (phospholipase C gamma 1)
- ARHGAP23 (Rho GTPase activating protein 23)
- CTNNA1 (catenin alpha 1)
- TRIM24 (tripartite motif containing 24)
- DNAJA1 (DnaJ heat shock protein family (Hsp40) member A1)
- SCUBE1 (signal peptide, CUB domain and EGF like domain containing 1)
- FOXN4 (forkhead box N4)
- CLC (Charcot-Leyden crystal galectin)
- PECAM1 (platelet and endothelial cell adhesion molecule 1)
- ELANE (elastase, neutrophil expressed)
- CDCA7 (cell division cycle associated 7)
- JUP (junction plakoglobin)
- DYNLL1 (dynein light chain LC8-type 1)
- PRDX1 (peroxiredoxin 1)
- GATA2 (GATA binding protein 2)
- NUP62 (nucleoporin 62)
- GRIP2 (glutamate receptor interacting protein 2)
- LY86 (lymphocyte antigen 86)
- RUNX2 (RUNX family transcription factor 2)
- ARMC6 (armadillo repeat containing 6)
- PITPNC1 (phosphatidylinositol transfer protein cytoplasmic 1)
- PPDPF (pancreatic progenitor cell differentiation and proliferation factor)
- CD320 (CD320 molecule)
- SLC45A3 (solute carrier family 45 member 3)
- CCDC86 (coiled-coil domain containing 86)
- WDR77 (WD repeat domain 77)
- UQCC2 (ubiquinol-cytochrome c reductase complex assembly factor 2)
- PPP1R27 (protein phosphatase 1 regulatory subunit 27)
- NBPF9 (NBPF member 9)
- TM7SF3 (transmembrane 7 superfamily member 3)
- FAM117A (family with sequence similarity 117 member A)
- HSPB1 (heat shock protein family B (small) member 1)
- GPR85 (G protein-coupled receptor 85)
- ARL4C (ARF like GTPase 4C)
- ANKRD33B (ankyrin repeat domain 33B)
- ISOC2 (isochorismatase domain containing 2)
- GTF3C6 (general transcription factor IIIC subunit 6)
- MSI2 (musashi RNA binding protein 2)
- DMWD (DM1 locus, WD repeat containing)
- HMGCS1 (3-hydroxy-3-methylglutaryl-CoA synthase 1)
- UTP4 (UTP4 small subunit processome component)
- SORL1 (sortilin related receptor 1)
- COPRS (coordinator of PRMT5 and differentiation stimulator)
- ODC1 (ornithine decarboxylase 1)
- SDC1 (syndecan 1)
- STING1 (stimulator of interferon response cGAMP interactor 1)
- GEMIN5 (gem nuclear organelle associated protein 5)
- FJX1 (four-jointed box kinase 1)
- TFEC (transcription factor EC)
- U2AF2 (U2 small nuclear RNA auxiliary factor 2)
- P2RY8 (P2Y receptor family member 8)
- MAP3K1 (mitogen-activated protein kinase kinase kinase 1)
- DMPK (DM1 protein kinase)
- HMGCR (3-hydroxy-3-methylglutaryl-CoA reductase)
- TRMT61A (tRNA methyltransferase 61A)
- PIK3AP1 (phosphoinositide-3-kinase adaptor protein 1)
- MAP3K20 (mitogen-activated protein kinase kinase kinase 20)
- UNG (uracil DNA glycosylase)
- EMILIN2 (elastin microfibril interfacer 2)
- SORD (sorbitol dehydrogenase)
- NME4 (NME/NM23 nucleoside diphosphate kinase 4)
- LPXN (leupaxin)

Decreased expression (100):
- PLCH1 (phospholipase C eta 1)
- KIF21B (kinesin family member 21B)
- ATF5 (activating transcription factor 5)
- KRT81 (keratin 81)
- ANXA3 (annexin A3)
- FCRLA (Fc receptor like A)
- RETN (resistin)
- RBCK1 (RANBP2-type and C3HC4-type zinc finger containing 1)
- GPT2 (glutamic--pyruvic transaminase 2)
- SYTL1 (synaptotagmin like 1)
- FCN1 (ficolin 1)
- PSAT1 (phosphoserine aminotransferase 1)
- MCEMP1 (mast cell expressed membrane protein 1)
- STC2 (stanniocalcin 2)
- GARS1 (glycyl-tRNA synthetase 1)
- UNC5C (unc-5 netrin receptor C)
- GPR84 (G protein-coupled receptor 84)
- FYN (FYN proto-oncogene, Src family tyrosine kinase)
- ALOX5 (arachidonate 5-lipoxygenase)
- RIN2 (Ras and Rab interactor 2)
- ADM2 (adrenomedullin 2)
- S100P (S100 calcium binding protein P)
- AARS1 (alanyl-tRNA synthetase 1)
- CTSG (cathepsin G)
- VSIR (V-set immunoregulatory receptor)
- SLC7A11 (solute carrier family 7 member 11)
- SPTB (spectrin beta, erythrocytic)
- UNC5B (unc-5 netrin receptor B)
- C11orf21 (chromosome 11 open reading frame 21)
- SLFN5 (schlafen family member 5)
- PCK2 (phosphoenolpyruvate carboxykinase 2, mitochondrial)
- SLC6A9 (solute carrier family 6 member 9)
- C5AR1 (complement C5a receptor 1)
- CHAC1 (ChaC glutathione specific gamma-glutamylcyclotransferase 1)
- ASS1 (argininosuccinate synthase 1)
- RETREG1 (reticulophagy regulator 1)
- SH3BP2 (SH3 domain binding protein 2)
- ADGRG3 (adhesion G protein-coupled receptor G3)
- TMOD2 (tropomodulin 2)
- NTSR1 (neurotensin receptor 1)
- SEMA4C (semaphorin 4C)
- MTHFD2 (methylenetetrahydrofolate dehydrogenase (NADP+ dependent) 2, methenyltetrahydrofolate cyclohydrolase)
- ATP8B4 (ATPase phospholipid transporting 8B4 (putative))
- PHGDH (phosphoglycerate dehydrogenase)
- ATP6V1C2 (ATPase H+ transporting V1 subunit C2)
- MRC2 (mannose receptor C-type 2)
- WARS1 (tryptophanyl-tRNA synthetase 1)
- GTPBP2 (GTP binding protein 2)
- ATF3 (activating transcription factor 3)
- MPZ (myelin protein zero)
- KDM6B (lysine demethylase 6B)
- PAG1 (phosphoprotein membrane anchor with glycosphingolipid microdomains 1)
- SESN2 (sestrin 2)
- TREML2 (triggering receptor expressed on myeloid cells like 2)
- ALPK1 (alpha kinase 1)
- CCPG1 (cell cycle progression 1)
- SERPINB1 (serpin family B member 1)
- ATF4 (activating transcription factor 4)
- FGD4 (FYVE, RhoGEF and PH domain containing 4)
- MLST8 (MTOR associated protein MLST8)
- RPS6KA2 (ribosomal protein S6 kinase A2)
- TRIB3 (tribbles pseudokinase 3)
- SLC22A15 (solute carrier family 22 member 15)
- CARS1 (cysteinyl-tRNA synthetase 1)
- TSPAN14 (tetraspanin 14)
- JAG1 (jagged canonical Notch ligand 1)
- CTH (cystathionine gamma-lyase)
- ENO2 (enolase 2)
- ANK2 (ankyrin 2)
- TBC1D10C (TBC1 domain family member 10C)
- BMF (Bcl2 modifying factor)
- VLDLR (very low density lipoprotein receptor)
- RRAGD (Ras related GTP binding D)
- MGAT3 (beta-1,4-mannosyl-glycoprotein 4-beta-N-acetylglucosaminyltransferase)
- TGM5 (transglutaminase 5)
- TREM1 (triggering receptor expressed on myeloid cells 1)
- OSBPL6 (oxysterol binding protein like 6)
- SLC1A5 (solute carrier family 1 member 5)
- TES (testin LIM domain protein)
- DGKA (diacylglycerol kinase alpha)
- HOXB9 (homeobox B9)
- CCND3 (cyclin D3)
- HLA-C (major histocompatibility complex, class I, C)
- TCEA2 (transcription elongation factor A2)
- AIG1 (androgen induced 1)
- NXF3 (nuclear RNA export factor 3)
- FKBP9 (FKBP prolyl isomerase 9)
- CEBPB (CCAAT enhancer binding protein beta)
- OSCAR (osteoclast associated Ig-like receptor)
- CLIC4 (CLIC family member 4)
- MARS1 (methionyl-tRNA synthetase 1)
- PRRT4 (proline rich transmembrane protein 4)
- CLEC5A (C-type lectin domain containing 5A)
- HSH2D (hematopoietic SH2 domain containing)
- THEMIS2 (thymocyte selection associated family member 2)
- FILIP1L (filamin A interacting protein 1 like)
- SHMT2 (serine hydroxymethyltransferase 2)
- PCYOX1L (prenylcysteine oxidase 1 like)
- ITGB2 (integrin subunit beta 2)
- LONP1 (lon peptidase 1, mitochondrial)
